AC-43-ZC52_0.01uM
Homo sapiens, Harmonizome dataset NIBR DRUG-seq U2OS MoA Box Gene Expression Profiles

Dose=0.01uM, (R)-OH-N-propylnoraporphine, Dopamine D1 Receptor Ligands;Dopamine D3 Receptor Ligands;Dopamine D2 Receptor Ligands targeting DRD1, DRD2, DRD3 (Novartis, 10333842)

Link: https://pubchem.ncbi.nlm.nih.gov/compound/10333842
Set type: drug perturbation
Association: gene-drug perturbation associations by differential expression of gene following drug perturbation
Measurement: gene expression by RNA-seq

Increased expression (3):
- RPLP1 (ribosomal protein lateral stalk subunit P1)
- NDUFAF8 (NADH:ubiquinone oxidoreductase complex assembly factor 8)
- BLVRB (biliverdin reductase B)
